Organism: Homo sapiens
Source: Enrichr library LINCS L1000 Chem Pert
Set type: genes differentially expressed after treatment with a drug or compound
Resource: https://clue.io/

Up-regulated or higher (39):
- FOSL1 (FOS like 1, AP-1 transcription factor subunit)
- MATN2 (matrilin 2)
- CCL2 (C-C motif chemokine ligand 2)
- CAV1 (caveolin 1)
- SYNGR2 (synaptogyrin 2)
- CCN1 (cellular communication network factor 1)
- AXL (AXL receptor tyrosine kinase)
- NPRL2 (NPR2 like, GATOR1 complex subunit)
- IFI27 (interferon alpha inducible protein 27)
- DPYD (dihydropyrimidine dehydrogenase)
- AOX1 (aldehyde oxidase 1)
- RABAC1 (Rab acceptor 1)
- F2RL1 (F2R like trypsin receptor 1)
- IGFBP6 (insulin like growth factor binding protein 6)
- MBP (myelin basic protein)
- GSDME (gasdermin E)
- AHNAK2 (AHNAK nucleoprotein 2)
- TFPI (tissue factor pathway inhibitor)
- IKZF1 (IKAROS family zinc finger 1)
- MAOA (monoamine oxidase A)
- PKN1 (protein kinase N1)
- IL6 (interleukin 6)
- CITED2 (Cbp/p300 interacting transactivator with ED-rich tail 2)
- ADH1B (alcohol dehydrogenase 1B (class I), beta polypeptide)
- P4HTM (prolyl 4-hydroxylase, transmembrane)
- GOLGA8H (golgin A8 family member H)
- ADAMTS1 (ADAM metallopeptidase with thrombospondin type 1 motif 1)
- ALDH3A2 (aldehyde dehydrogenase 3 family member A2)
- UGCG (UDP-glucose ceramide glucosyltransferase)
- CAV2 (caveolin 2)
- MGLL (monoglyceride lipase)
- AKR1C3 (aldo-keto reductase family 1 member C3)
- ALDH1A3 (aldehyde dehydrogenase 1 family member A3)
- TIPARP (TCDD inducible poly(ADP-ribose) polymerase)
- PLAGL1 (PLAG1 like zinc finger 1)
- PHYH (phytanoyl-CoA 2-hydroxylase)
- TNFSF10 (TNF superfamily member 10)
- VAT1 (vesicle amine transport 1)
- EFEMP1 (EGF-like fibulin extracellular matrix protein 1)

Down-regulated or lower (48):
SLC38A1 TSPAN13 TWF1 CLIC4 PDE4B S100A9 PTGS2 FKBP14 TUBA4A BTG3 S100A8 H4C3 ROBO1 CEACAM6 EIF5A CDH3 LRRFIP1 SLC2A3 S100P JMJD6 CA2 ID1 PPBP PBX3 COL3A1
CEACAM5 TRPS1 CPE GALNT3 MAP7 EIF5B SATB1 LPL IGL ECM1 HSPA5 TRIM2 ID3 AURKA VCAN CKAP4 CLC CCND2 VTCN1 CADM1 PPP1R3C CEACAM1 CD24

Gene list: LJP005 A549 24H-linsitinib-10
